Gene set: BRD-K65182930_NVP-AUY922_MCF10A_24_h_0.04_um
Species: Homo sapiens
Database: Harmonizome dataset LINCS L1000 CMAP Signatures of Differentially Expressed Genes for Small Molecules
Set type: small molecule perturbation
Association: gene-small molecule associations by differential expression of gene following small molecule perturbation
Measurement: gene expression by L1000 assay

Increased expression (189):
TRIM22, RETREG1, UCP2, RARRES1, CYFIP2, APOD, IGF1R, DLG5, CD58, H2BC12, SELENBP1, EGFL6, RASGRP1, FAXDC2, TSC22D3, PSAP, ATP5MC2, S100P, GDF15, MAGEA3, ADGRG1, ACKR3, CBLB, ORAI3, PRSS23,
H2BC5, IFITM1, FMO2, BNIP3L, SEMA3C, NOTCH3, CDKN1A, AQP1, 1060P11.3, WFDC2, ERBB3, MARCHF6, KRT15, EFNA1, CXCL14, ST6GALNAC2, DEFB1, CA12, GSN, TMT1A, DAG1, FEZ1, P4HTM, SMA4, PAN2,
YPEL5, CRYAB, CTSF, ACSF2, COL3A1, CFH, BTG1, KRT8, CEBPA, PTGDS, HOXA5, ISYNA1, MATN2, HEY1, GATA3, SAT1, ZNF91, A2M, ARL6IP5, MXD4, PTN, AKR1C1, ERBB2, RPS27L, TRIM29,
OSBPL9, MXRA5, FUCA1, SQSTM1, PROM1, CCNG2, WDTC1, PLXNB2, LGALS3BP, AKR1C2, CFD, CYBA, PROS1, AQP3, SKAP2, BAZ2B, HBP1, XIST, CFB, TLE2, MAGED2, IGFBP5, ABHD4, NAV2, CD59,
SULT1A2, CCPG1, GPX4, LTBP3, GDPD5, CLIC5, EPAS1, PNRC1, KRT19, PDCD4, TSKU, RND3, CALCOCO1, SEMA3B, SULT1A1, HLA-E, CLEC3B, NRCAM, FBLN1, SCPEP1, SERPINF1, MAF, TFAP2A, DNASE2, ERBB4,
IFI27, NR3C1, WIPI1, GPX3, RHOQ, SOX4, SLC7A7, SLC16A4, RCN1, STC1, CCNG1, USP9X, ATP9A, KCNJ2, H2AC6, KLHL24, TSPAN6, S100A4, DKK3, IL2RB, GLUL, TFPI, DHRS3, PKIG, IGBP1,
ATP8B1, INSR, OPTN, SYNE2, SULF1, GOLGB1, C1QB, NEBL, FXR1, LXN, FBLN2, TNFSF10, KIF2C, C1orf54, LITAF, GPNMB, PDLIM1, SELENOP, HSPB8, QPRT, EIF4B, DST, PIK3IP1, FAM13A, DCN,
GALC, LAMB2, FOXO4, AGR2, TUBA1A, GABARAPL1, SLC67A1, AKAP9, IGFBP3, LETMD1, H1-2, PIK3R3, DDR1, NUPR1

Decreased expression (147):
MRPL15 DNAJC9 GRPEL1 SNAI2 LTF HMOX2 RRM2 POLR1G MCM6 PPIF SERPINB2 SPRY4 DUSP7 EMG1 HBEGF JPT1 ACTN1 EXOSC2 NCBP1 PDSS1 NT5E STEAP1 RRS1 NUP85 GINS2
POLE2 ADRB2 PHB1 CCDC86 FGFBP1 NOLC1 PARP2 PRMT1 MCM3 NAV3 LBR SRSF7 MYC NOP2 SLC20A1 PEA15 ENO1 TEAD4 UCHL5 THBS1 SEH1L ELP1 TMEM158 IER3 RRP15
PTX3 CDC25A HMGA2 EMP1 GPI AK4 FOSL1 GAL PPAT VRK1 PHLDA2 DUSP4 PLAUR CDCA4 CCNA2 SLC25A32 HOPX MRTO4 MCM10 DDX21 RFC3 ANPEP DKC1 NPM3 UPP1
ELOVL6 BOP1 F3 IPO5 MYBL2 PRSS3 LMNB2 POLR3K NRGN MDN1 SNRNP25 SYNCRIP ZFP36L1 NDC1 ALDH1A3 DKK1 PHLDA1 EZH2 MELK PAICS EREG SIGMAR1 CRCT1 INHBA CTPS1
GART POLR3G EMX2 PA2G4 PRKCA RUVBL1 IARS1 GINS1 NME1 FJX1 ZWINT DTL IPO4 ENC1 PRPS1 TM4SF1 NXT1 WDR12 RANBP1 RFC2 PSPH TSR1 IER2 PFAS WNT5A
MCM4 NOP56 DUSP6 PUS7 MCL1 PRSS2 FAM216A NOP16 PNP PUS1 NAA15 UAP1 SERPINE1 BIRC5 ABCE1 ANP32E BYSL SRM LMNB1 FEN1 CDC6 EIF4EBP1
